Organism: Mus musculus
Source: LncRNA2Target, expression changes after lncRNA knockdown or overexpression

Genes that go up (214):
1700063H04Rik, 1700084J12Rik, 2010110K18Rik, 2310043M15Rik, 2410137M14Rik, A2m, Aard, Abhd3, Ablim2, Acot3, Acot8, Acp6, Acsbg3, Acss1, Akap7, Akr7a5, Alpk3, Aqp3, Arsg, AU018091, Aurkc, B4galnt4, Barx1, Bmf, Calcoco2,
Casz1, Ccl25, Cdyl2, Cebpzos, Cela1, Cfap263, Cfap45, Cfp, Chn2, Chpt1, Clcnkb, Clgn, Clmb, Cnga2, Cnnm2, Col13a1, Coq9, Cox18, Cpeb2, Cplx1, Cpne5, Crb1, Crtac1, Csad, Cspg5,
Ctnnal1, Ctrc, D630039A03Rik, Dazl, Dbil5, Dcp1b, Dipk1a, Dmac2l, Dmrtc2, Dner, Dock3, Drg1, E130202H07Rik, Eaf2, Enpp4, Etfrf1, Etnk2, Exoc6, Exosc5, Fbp1, Fbxl21, Fbxo15, Fbxo31, Fgg, Fhl4,
Fut7, Fxyd4, Gadd45a, Gata3, Gdf3, Gjb4, Gm7789, Gm8579, Gna14, Gpd1, Gpr160, Gpx2, Gpx2-ps1, Grtp1, Hadh, Hal, Hnrnpul1, Hps5, Hs6st1, Hsdl1, Htra1, Id4, Igfbpl1, Igsf21, Igsf23,
Impa2, Itpka, Jdp2, Kank3, Krt17, Lat, Ldhal6b, Lgals4, Lipt2, Lrriq4, Ly75, Lypd2, Manba, Mapt, Masp2, Mb, Mcat, Meiob, Meltf, Mitf, Mmrn2, Morc1, Mras, Mrpl15, Mslnl,
Mybpc3, Ncf2, Ndufb11b, Neto2, Nim1k, Nkain4, Nmnat2, Ntrk2, Nupr2, Ooep, Or1e31, Or4c122, Pabpc4, Padi2, Padi6, Particl, Pdk1, Pepf, Pip4k2a, Pip4p1, Pla2g10, Pla2g2c, Platr26, Plcd1, Pole4,
Polr3gl, Ppp1r14d, Ppp3cc, Prss34, Psmg4, Qtrt1, Rab30, Rab6b, Reg2, Rnf19b, Rnf32, Rpl39l, S100a14, Saysd1, Sdr39u1, Septin1, Setd6, Sh3tc1, Skap1, Slc11a1, Slc25a20, Slc35b2, Slc51a, Smc1b, Spats1,
Spic, Spire1, Sprn, St3gal4, Sult6b1, Sun5, Synj2, Tars3, Tbc1d32, Tbcc, Tbx3, Tcp11l2, Tdp2, Tesmin, Tex19.1, Tgm2, Tm7sf3, Tmprss13, Tmprss5, Tnfsfm13, Tprn, Traf1, Trim65, Tspan1, Tuba3a,
Ube2d3, Ubxn11, Uchl1, Uri1, Vax2, Vpreb3, Vwf, Wdr47, Wscd2, Zfand1, Zfp42, Zfp710, Zscan4c, Zswim7

Genes that go down (157):
9230114K14Rik, Adar, Adgra3, Angptl2, Anxa5, Anxa8, Apol9b, Arhgap1, Arhgef26, Arhgef40, Arhgef5, Armcx3, Axl, Bcl6b, Bex2, Cacfd1, Cachd1, Camk2n2, Ccdc137, Ccdc85a, Cd109, Cd24a, Cdc42bpa, Cdca4, Cdk14,
Clip1, Cmtm3, Cndp2, Commd3, Crlf1, Cspg4, Ctsh, Cwc27, Cyfip1, Ddx39a, Dennd10, Dglucy, Diaph2, Dnajc19, Dock11, Dok1, Efemp2, Eif1b, Eif2ak2, Eif4g1, Eif4g3, Elk3, Eloa, Emp3, Enpp1,
Epha1, Extl2, Fas, Faxc, Flna, Fndc4, Frmd8, Fxyd5, Gpx8, Hectd1, Hic1, Ifi211, Ifi27, Insig2, Isg15, Isoc1, Itgb5, Jag1, Kif1c, Kif3b, Krabd3, Lgals1, Lgals3bp, Lnx2, Lox,
Lratd2, Lrfn3, Lysmd2, Map3k3, Mapk7, Mapkap1, Mbd6, Mmgt1, Mns1, Mrc2, Msl1, Myadm, Naa60, Nat6, Ncs1, Nkain1, Nrn1, Nudt11, Nup210, Osbpl5, Parp8, Pbx3, Pbxip1, Pcnx1, Pea15a,
Pgrmc2, Plcl2, Plekhm1, Plscr3, Plxnb1, Pnn, Pom121, Ppp1r18, Ppp2r3c, Prdx6b, Prps2, Ptrh2, Rab28, Rab31, Rbp1, Reep5, Rgl2, Rgs16, Rin1, Rin2, Rnase4, Rundc1, Sdc2, Selenon, Serpine2,
Sfxn1, Shisa5, Slc25a22, Slc29a2, Snrpb2, Spopl, Srek1, Srek1ip1, Srsf11, Stk26, Sypl1, Tent5a, Tgfb1i1, Tgfb3, Timp3, Tmem119, Tmem127, Tmem129, Tmem198b, Tnfrsf12a, Trio, Tspan6, Tspan7, Ttc17, Usp31,
Vash2, Wnt5b, Yeats2, Yeats4, Zbtb47, Zcchc7, Zfp280d

Experiment: linc1389 experiment 91
